Gene set: OB-41-EW79_0.1uM
Species: Homo sapiens
Database: Harmonizome dataset NIBR DRUG-seq U2OS MoA Box Gene Expression Profiles
Description: Dose=0.1uM, Liranaftate, Fungal Squalene Monooxygenase Inhibitors targeting SQLE (Novartis, 3936)
Link: https://pubchem.ncbi.nlm.nih.gov/compound/3936
Set type: drug perturbation
Association: gene-drug perturbation associations by differential expression of gene following drug perturbation
Measurement: gene expression by RNA-seq

Decreased expression (1):
- MAN1A2 (mannosidase alpha class 1A member 2)
